# NSUN6

Organism: Homo sapiens
Source: CM4AI KOLF21J CRISPRi Gene Perturbation Atlas, Harmonizome

Up-regulated genes (199):
MCMBP, SHISA7, ANKRD63, RTP3, MEA1, FADS6, AJM1, PRRT1B, AKR1C2, EIF4E, SLC17A5, HMGB4, SSTR1, POTEJ, RP1, PIRT, IL37, AQP8, INO80E, SLC22A24, BTG4, ROM1, EOMES, DRD4, ESR1,
CXorf49C, C5orf52, AQP7, ANKRD37, C4orf17, SSUH2, HIP1R, CACNG1, BGN, STMND1, BIN2, SPMIP10, C1QTNF7, SCN10A, KLF2, SLC6A18, ISM2, SGPL1, PAGE4, CCNI2, PLCB3, TTC24, AICDA, TRPC5OS, LRRC7,
CIMAP1B, ANKRD2, TSPAN32, DLG2, SNRPF, OR2B6, ACE2, CD86, SAA4, FAM167A, RHEX, ESAM, PFN4, ALDH8A1, MAB21L3, TLR6, NPFFR1, CYP2E1, SAMD15, TGM3, PSMA8, MROH2A, YPEL1, SCAI, ELP6,
CD5, CASZ1, EFR3A, UCMA, RPL9, SLC45A1, CYP2D6, CHST5, PRG4, LCT, FOXJ3, DUSP26, RAP1A, LYNX1, ZNF595, CDHR5, FRYL, SLC25A51, NAALADL1, C6orf52, CRX, GPX5, HSF2, HNRNPA2B1, LRRC71,
TGM5, CHRNA6, FITM1, MOB3B, ICAM4, MAGEA12, AKR1C8, YIPF4, BASP1, NCF1, ELFN2, SELENOO, OR56B4, SELL, PNLIPRP3, FKBP1C, FXYD3, CFAP100, MS4A1, ABCA9, CPN2, ERICH6, A1CF, SLCO1C1, OLIG3,
CPLX3, BACH1, ITGA8, DNAJC28, COXFA4, CA7, LVRN, UNC5C, SELE, PITPNB, STYXL2, APOL3, TPH1, ERVV-1, GABRR2, RSF1, DNAJB7, PHOX2A, TMEM86B, CAPN12, TGM6, CLDN22, CCN5, MTAP, CALD1,
SCRG1, PTGFR, EEF1AKMT2, EFCAB3, SYNRG, GPR132, ZFTA, VRK3, C1orf105, GDF9, FAM110C, H2AC1, SERPINF2, ABCA8, CCL5, C6orf141, PVRIG, CCR6, CHRDL2, OR9H1, ADGRE2, CXCL11, UCP3, SP6, CCR9,
PEAK3, GAS2L2, CDH8, TCERG1L, S100A14, KCNF1, FABP7, TPM3, HBB, MS4A5, TIE1, TYRP1, EZHIP, ZNF257, PMM2, LIMCH1, SLC35C1, ASAH2, GJB6, TPRKB, CHAT, TCP11X2, C11orf96, WNT11
